CRCGN010_HEPG2_24H:F06
Homo sapiens, Harmonizome dataset Carcinogenome Chemical Perturbation Carcinogenicity Signatures

1-nitrosoazocane 0.66 um perturbation at 24 h in HEPG2 (Carcinogenome)

Set type: small molecule perturbation
Association: gene-small molecule perturbation associations by differential expression of gene following small molecule perturbation
Measurement: gene expression by L1000 assay

Increased expression (33):
MYLK, IKBKE, LCN2, STK10, RELB, LAGE3, E2F2, P4HTM, PRR15L, NUDT9, GPATCH8, DYNLT3, TREM1, DDX42, PMM2, LOC122526780, PIGB, IQSEC3, KIF11, SSBP2, PLA2G4A, GPRASP1, S100A1, TXNL4B, RRS1,
MMAB, TSC22D3, NNT, APOO, EVL, POU2F3, ETS1, TMEM45A

Decreased expression (38):
- IARS2 (isoleucyl-tRNA synthetase 2, mitochondrial)
- SLC35F2 (solute carrier family 35 member F2)
- VAT1 (vesicle amine transport 1)
- TUBB6 (tubulin beta 6 class V)
- DERA (deoxyribose-phosphate aldolase)
- DSG2 (desmoglein 2)
- UGDH (UDP-glucose 6-dehydrogenase)
- IDH1 (isocitrate dehydrogenase (NADP(+)) 1)
- ADI1 (acireductone dioxygenase 1)
- LDHD (lactate dehydrogenase D)
- CCDC86 (coiled-coil domain containing 86)
- CASP7 (caspase 7)
- C2CD5 (C2 calcium dependent domain containing 5)
- CDC20 (cell division cycle 20)
- TLR4 (toll like receptor 4)
- TRIB3 (tribbles pseudokinase 3)
- FASTKD5 (FASTK mitochondrial RNA regulator 5)
- MAP4K4 (mitogen-activated protein kinase kinase kinase kinase 4)
- POLR2I (RNA polymerase II subunit I)
- SNX11 (sorting nexin 11)
- FGFR4 (fibroblast growth factor receptor 4)
- CCNB2 (cyclin B2)
- ITGB1BP1 (integrin subunit beta 1 binding protein 1)
- PPP1R14B (protein phosphatase 1 regulatory inhibitor subunit 14B)
- HSD17B11 (hydroxysteroid 17-beta dehydrogenase 11)
- TM9SF2 (transmembrane 9 superfamily member 2)
- GNAS (GNAS complex locus)
- OXA1L (OXA1L mitochondrial inner membrane insertase)
- NR2F6 (nuclear receptor subfamily 2 group F member 6)
- YME1L1 (YME1 like 1 ATPase)
- LOC124907782 (dual specificity protein phosphatase 22)
- TIMM9 (translocase of inner mitochondrial membrane 9)
- MYL6B (myosin light chain 6B)
- CHMP4B (charged multivesicular body protein 4B)
- CRK (CRK proto-oncogene, adaptor protein)
- TSPAN14 (tetraspanin 14)
- NGRN (neugrin, neurite outgrowth associated)
- GLOD4 (glyoxalase domain containing 4)
